# CTD-2587H24.5-ASO_G0267577_03-DEGs (part 2 of 2)

Organism: Homo sapiens
Source: Enrichr library FANTOM6 lncRNA KD DEGs
Set type: genes differentially expressed after knockdown, knockout, mutation or overexpression of the named gene
Resource: https://fantom.gsc.riken.jp/6/

Down-regulated or lower, continued:
COLEC12, COLGALT1, COMMD10, COMMD7, COPS7A, COQ2, CORO1C, CORO2B, COSMOC, COX17, CPAP, CPLANE2, CPS1, CPSF4, CPZ, CRACD, CRADD, CREB3L2, CREB5, CRIP2, CROCCP2, CRTC1, CRTC3, CSK, CSMD2,
CSNK1G2, CSPG4, CSTF2, CSTPP1, CTBP1, CTDP1-DT, CTDSPL2, CTIF, CTNNBIP1, CTNNBL1, CTNND1, CTPS1, CTSC, CUTALP, CWF19L2, CXCL1, CXCL12, CXCL14, CXCL8, CYB5D2, CYB5R5, CYP26B1, CYTH1, CYTOR, D2HGDH,
DAB1, DAGLB, DARS2, DAZAP1, DBF4B, DCK, DCLK1, DCLRE1A, DCLRE1B, DCTD, DCTPP1, DDAH1, DDIAS, DDTL, DDX10, DDX11, DDX11-AS1, DDX39A, DEK, DELE1, DEMA1, DENND1A, DENND5B, DENND6A, DEPDC1,
DEPDC1B, DEPDC5, DERA, DET1, DGCR8, DGUOK-AS1, DHFR, DHODH, DHRS7B, DHTKD1, DHX15, DIAPH1, DIAPH3, DIP2C, DIRAS1, DIRAS3, DLEU2, DLGAP5, DLL3, DMAP1, DMC1, DMTF1, DMXL2, DNA2, DNAAF11,
DNAAF4, DNAAF4-CCPG1, DNAAF9, DNAJC9, DNALI1, DNM1, DNM2, DNMT3B, DOCK1, DOCK10, DOCK3, DOCK5, DOHH, DOLPP1, DPF1, DPF3, DPH5-DT, DPH6, DPM3, DPT, DRC8, DSCC1, DSN1, DTD1, DTL,
DTNBP1, DTYMK, DUS3L, DUSP18, DYM, DYNC2I1, DYNC2I2, DYNLT2B, DYNLT5, DZIP1, E2F1, E2F2, E2F8, EBF1, EBF3, ECHDC3, ECT2, EDEM1, EDNRA, EEF1A2, EEF1AKMT2, EEF1D, EEF1DP1, EEFSEC, EFCAB11,
EFCAB14, EFCAB7, EFHC1, EFR3A, EGFR, EGR1, EID2B, EIF4EBP1, EIF4G3, EIPR1, ELFN1, ELFN2, ELL2, ELOVL2, ELOVL5, ELP4, EMC1, EMILIN2, EML1, EMSY, EMX2OS, ENDOV, ENKD1, ENOX1, ENOX2,
ENPP4, ENTPD6, EP400P1, EPB41L2, EPHB2, EPN2, ERCC6L, ERFE, ERI1, ERICH1, ERLIN1, ERP44, ESPL1, ETV5, EVA1C, EVC2, EVL, EXO1, EXOC2, EXOC4, EXT1, EXT2, EXTL2, FAM107B, FAM110A,
FAM111A, FAM111B, FAM120C, FAM161A, FAM167A, FAM20A, FAM20C, FAM219A, FAM227B, FAM234B, FAM66B, FAM66C, FANCA, FANCB, FANCD2, FANCG, FANCM, FARP1, FAT4, FBF1, FBLN7, FBN1, FBN2, FBXL4, FBXO11,
FBXO17, FBXO31, FBXO43, FBXO48, FBXO5, FEN1, FER, FERRY3, FGF1, FGFR1, FGFRL1, FICD, FIGNL1, FIRRM, FITM2, FKBP5, FLII, FLJ12825, FLNB, FMN1, FN3KRP, FNDC10, FNDC3B, FNDC4, FNIP1,
FOCAD, FOS, FOSL1, FOXL2, FOXM1, FSIP2-AS2, FTO, FUOM, FYN, FZD7, FZR1, GAK, GALC, GALNT10, GALNT11, GALNT14, GALNT2, GALNT5, GARNL3, GAS2L3, GAS7, GASK1A, GATAD2A, GATB, GCDH,
GCNT1, GDAP1, GEM, GEMIN2, GEMIN8, GEN1, GET1, GFPT2, GGH, GIHCG, GINS1, GINS2, GINS3, GINS4, GLCE, GLI3, GLIS1, GLRX3, GLT8D2, GLYCTK, GLYR1, GMDS, GMDS-DT, GMNN, GNA11,
GNAQ, GNAZ, GNB1, GNG12, GNPAT, GNPNAT1, GOLGA1, GOLGA3, GOLGA4, GOLM1, GOSR2, GPC2, GPC6, GPCPD1, GPD2, GPI, GPR137C, GPR153, GPRASP1, GPRIN1, GPSM2, GRAMD2B, GRAMD4, GRB10, GRIA1,
GRK6, GRP, GSTCD, GTF2H3, GTSE1, GVQW3, GXYLT1, H1-0, H1-1, H1-10, H1-3, H1-4, H1-5, H2AC11, H2AC13, H2AC21, H2AC25, H2AC6, H2AC7, H2AJ, H2BC11, H2BC12, H2BC12L, H2BC13, H2BC15,
H2BC18, H2BC21, H2BC26, H2BC4, H2BC5, H2BP1, H3-7, H3C12, H3C15, H3C4, H4C11, H4C3, H4C8, H6PD, HAND2, HAT1, HAUS1, HAUS5, HAUS8, HAVCR2, HDAC4, HDAC6, HDAC8, HDDC3, HEATR6-DT,
HECW1, HELB, HELLS, HEMK1, HEMK2, HGF, HHIPL1, HILPDA, HIP1, HIPK2, HIRIP3, HIVEP2, HIVEP3, HJURP, HLCS, HLTF, HMCN1, HMG20A, HMGB2, HMGB3, HMGB3P6, HMGN2, HMGN3, HMGN3-AS1, HMMR,
HNRNPUL1, HNRNPUL2, HOXC-AS2, HOXC9, HOXD11, HOXD8, HPCAL1, HPF1, HROB, HS2ST1, HS6ST1, HSD17B1-AS1, HSD17B11, HSDL2, HSF1, HSH2D, HSPA12A, HSPA5, HSPBP1, HUNK, HYCC1, HYI, HYKK, HYLS1, IAH1,
ICMT, IER5L, IFT140, IFT172, IFT27, IFT43, IFT52, IFT54, IFT80, IFT88, IGFBP3, IGFLR1, IL1R1, IL3RA, IL4R, ILF3-DT, ILRUN-AS1, IMMP2L, IMPA2, IMPDH1, INCENP, ING5, INIP, INPP4A, INPP5A,
INSIG2, INSR, INTS3, INTS4, INTS7, INVS, IQCC, IQCE, IQCH, IQGAP3, IRF2BP1, IRX3, ISCA1, ISM1, ITGA5, ITGA6, ITGAV, ITGB1, ITGB1BP1, ITGB3, ITGB3BP, ITPRIP, IVNS1ABP, JADE3, JAM3,
JOSD2, JPT2, JUN, KALRN, KANSL3, KAT5, KATNAL2, KCNAB3, KCNE4, KCNG1, KCTD11, KDELR2, KDELR3, KIAA0319L, KIAA0513, KIAA0825, KIAA1549L, KICS2, KIF11, KIF13B, KIF14, KIF15, KIF16B, KIF18A, KIF18B,
KIF20A, KIF20B, KIF22, KIF23, KIF24, KIF26B, KIF2C, KIF3A, KIF4A, KIF4B, KIF9, KIFC1, KIRREL1, KIRREL3, KIT, KITLG, KLHDC4, KLHL17, KLHL25, KLHL26, KLHL27, KLHL29, KMT5B, KNL1, KNSTRN,
KPNA2, KPNB1, KRABD1, KREMEN1, KRT10, KRT8P12, KRTAP1-5, KRTAP2-3, KYAT3, L3HYPDH, L3MBTL3, LAMA3, LAMA4, LARGE1, LBX2, LBX2-AS1, LCLAT1, LCMT1, LDB2, LDLRAD3, LETMD1, LHPP, LIFR, LIG1, LIG3,
LIMCH1, LINC00106, LINC00339, LINC00517, LINC00937, LINC01085, LINC01465, LINC01572, LINC01615, LINC01775, LINC02482, LINC02593, LINC02693, LINC03011, LIPG, LIPT2-AS1, LMF1, LMLN, LMNB1, LMNB1-DT, LMNB2, LOC100288637, LOC100422399, LOC105372522, LOC105375519,
LOC105376156, LOC107984948, LOC122539212, LOC124902718, LOC375196, LOC401312, LOC730098, LOXL1, LOXL1-AS1, LOXL4, LPAR3, LPIN1, LPIN2, LPP, LRATD1, LRFN3, LRIG1, LRP5, LRRC15, LRRC20, LRRC27, LRRC45, LRRC46, LRRC51, LRRC74BNL,
LRRC75A, LRRCC1, LRRK1, LSAMP, LSP1P4, LSS, LTBP2, LYRM7, LYSMD4, LZTS1, MACIR, MACROD1, MACROD2, MAD1L1, MAD2L1, MAD2L2, MADCAM1, MAGED4, MAGEF1, MAGI1, MAGI3, MAMSTR, MAN1A1, MAN1C1, MAP2K4,
MAP3K4, MAP3K5, MAP4, MAP4K5, MAPKAPK2, MAPRE1, MAPRE3, MARCHF3, MARCHF4, MARCHF5, MARCHF9, MARVELD1, MATN2, MAU2, MBD3, MBNL3, MBOAT1, MBOAT2, MCM10, MCM2, MCM3, MCM4, MCM5, MCM6, MCM7,
MCM8, MCPH1, MCRIP1, MCU, MCUB, MDFIC, MDM4, MED22, MED27, MED30, MED7, MEGF6, MELK, MELTF-AS1, MESD, METTL16, METTL2B, MEX3D, MFSD2A, MGMT, MIAT, MICAL1, MICAL2, MICALL2, MICOS10,
MICU1, MIER2, MINDY4, MIR1915, MIR1915HG, MIR199A1, MIR210HG, MIR301B, MIR3143, MIR4435-2HG, MIR4787, MIR638, MIS18A, MKI67, MKKS, MLH3, MLLT1, MLPH, MLXIP, MLYCD, MMD, MMS22L, MND1, MNS1, MOB3A,
MOCS1, MOK, MORN2, MOV10, MOV10L1, MOXD1, MPDZ, MPHOSPH9, MPP2, MPST, MRC2, MRGBP, MRM2, MRPL21, MRPS28, MRTFB, MSC-AS1, MSH5, MSH5-SAPCD1, MSRA, MSX1, MSX2, MTA1-DT, MTAP, MTBP,
MTFP1, MTFR1L, MTFR2, MTG1, MTHFD1L, MTMR3, MTMR4, MTRES1, MTRFR, MVB12A, MVB12B, MXD3, MYB, MYBL1, MYBL2, MYCBP, MYEF2, MYH10, MYLIP, MYLK, MYO1E, MYSM1, MZT1, NAALADL2, NACAD,
NACC2, NADK, NADK2, NAGLU, NAP1L4, NAPA-AS1, NAV1, NAV2, NBEAL2, NBPF1, NCAM1, NCAM2, NCAPD3, NCAPG, NCAPG2, NCAPH, NCKAP5, NCOA2, NCR3LG1, NCS1, NCSTN, NDC1, NDE1, NDST1, NDUFAF2,
NDUFS6, NEDD4, NEGR1, NEIL3, NEK11, NEK2, NEK3, NEMP1, NEMP2, NEO1, NEURL1B, NFASC, NFIC, NHLRC2, NHSL2, NIF3L1, NKAPL, NLGN1, NLRC5, NME5, NOS1AP, NOTCH3, NOX5, NPAS2, NPAS3,
NPHP1, NPHP4, NPRL3, NPTX1, NPTX2, NR1D2, NR2C2AP, NRBP2, NRGN, NRP1, NSD1, NSD2, NT5DC2, NT5DC4, NTAQ1, NTM, NTN4, NUAK2, NUBP1, NUCKS1, NUDCD2, NUDCD3, NUDT8, NUF2, NUP133,
NUP160, NUP205, NUP35, NUSAP1, NXN, OARD1, ODAD4, ODF2, OIP5, OLFM2, OLFML2B, OPA3, OPCML, OPN3, ORAI2, ORAI3, ORC1, OSBPL3, OSBPL6, OSBPL8, OSCP1, OSR1, OSR2, PABIR2, PABIR3,
PABPC1L, PACS2, PACSIN2, PAFAH2, PAK4, PALM2AKAP2, PAN2, PAOX, PAPOLA, PAPPA, PAQR4, PAQR8, PARD3, PARK7, PARPBP, PARVA, PARVB, PASK, PAXX, PBK, PBX1, PCCB, PCDHGA4, PCDHGA6, PCDHGA9,
PCDHGB2, PCDHGB3, PCLAF, PCNT, PCSK5, PDE3B, PDE4A, PDE4D, PDE8A, PDE9A, PDIA5, PDK3, PDS5A, PDSS1, PDXK, PDXP, PELI2, PER3, PEX39, PFKL, PGAP3, PGGHG, PGLS-DT, PHETA1, PHF13,
PHF19, PHF2, PHF20, PHF7, PHGDH, PHYKPL, PICALM, PICK1, PID1, PIERCE1, PIEZO1, PIEZO2, PIGM, PIGN, PIGU, PIM1, PIM3, PIMREG, PITPNA-AS1, PITPNC1, PITPNM2, PITPNM3, PKD1, PKMYT1, PKP4,
PLA2G12A, PLAC9P1, PLAGL1, PLCB4, PLCXD3, PLK1, PLK4, PLOD2, PLPP3, PLPP4, PLPP6, PLPPR2, PMEPA1, PMS1, PMVK, PNMA8B, POC1A, PODN, PODNL1, PODXL, POFUT4, POGLUT3, POLA1, POLA2, POLD1,
POLD3, POLE, POLE2, POLE4, POLI, POLQ, POLR1A, POLR3H, POM121, POMGNT2, POP7, POPDC2, POSTN, PPARA, PPARG, PPCDC, PPFIA1, PPP1R11, PPP1R12B, PPP1R35, PPP1R3F, PPP2R3B, PPP2R3C, PPP3CA, PPP4R3A,
PRADC1, PRC1, PRECSIT, PRELID2, PRIM1, PRIMPOL, PRKACA, PRKCA, PRKCE, PRKG1, PRKN, PRMT2, PROB1, PROCA1, PROSER3, PRPF18, PRR14L, PRR16, PRRX2, PRSS12, PRTFDC1, PRTG, PRUNE2, PRXL2A, PSCA,
PSD3, PSG4, PSG6, PSMB8-AS1, PSMC3IP, PSMD11, PSRC1, PTBP3, PTGER3, PTGIS, PTK2, PTK2B, PTMA, PTMAP5, PTPN18, PTPN3, PTPRD, PTPRF, PTPRG, PTPRG-AS1, PTPRJ, PTTG1, PUDP, PUM3, PUS7,
PWWP3A, PXDN, PXMP2, PXMP4, PXYLP1, PYCR1, QSOX2, QTGAL, R3HDM1, RAB11FIP3, RAB28, RAB36, RAB40C, RAB7A, RAB8A, RABIF, RABL3, RABL6, RACGAP1, RAD18, RAD23A, RAD51, RAD51AP1, RAD51D, RAD54L,
RALGAPA2, RALGPS1, RAMP1, RANBP9, RANGAP1, RAPGEF1, RASA1, RASA3, RASAL2, RASGRP2, RASSF1, RBBP8, RBL1, RBM10, RBM19, RBM28, RBMXL1, RBX1, RCAN1, RCAN2, RCBTB1, RECQL4, REEP4, REXO5, RFC2,
RFC3, RFC4, RFC5, RFFL, RFTN1, RFX2, RGCC, RGMA, RGMB, RGS12, RGS19, RHBDD1, RIBC2, RIN3, RMI1, RMI2, RNA5SP283, RNASEH1-DT, RNASEH2A, RNASEH2B, RNF121, RNF144A, RNF170, RNF182, RNF208,
RNF26, RNF32-DT, RNFT2, RNGTT, ROBO1, ROBO3, ROCK1, ROR1, RPA2, RPA3, RPGRIP1L, RPIA, RPL22L1, RPL39L, RPL6P19, RPS6KA2, RPS6KA5, RPS6KA6, RPS6KC1, RRM2, RSRC1, RTCA, RTL6, RTL8A, RXRA,
S100P, SACK1D, SACS, SAMD11, SAPCD2, SAXO6, SAYSD1, SBF2, SBSPON, SCAPER, SCARA3, SCCPDH, SCFD2, SCLT1, SCML2, SCN5A, SCN9A, SCOC-AS1, SCP2, SCRN3, SDC1, SDC2, SDC4, SDCBP2-AS1, SDHAF1,
SDHAF3, SDHAP3, SDK1, SECTM1, SEMA4F, SEMA4G, SENP7, SEPHS1, SEPTIN9, SERHL2, SERINC2, SERPINB10, SERPINE1, SERTAD4, SETD4, SFI1, SFRP1, SFXN2, SGCD, SGCE, SGO1, SGSM3, SH2B2, SH2D4A, SH3KBP1,
SH3RF3, SH3YL1, SHB, SHC2, SHCBP1, SHLD1, SIGIRR, SIL1, SIPA1L2, SIPA1L3, SKA1, SKA2, SKA3, SLBP, SLC10A7, SLC16A13, SLC16A7, SLC19A1, SLC1A4, SLC24A3, SLC25A10, SLC25A21, SLC25A29, SLC26A2, SLC2A1,
SLC2A10, SLC2A4RG, SLC2A9, SLC35A3, SLC35D4, SLC37A3, SLC37A4, SLC38A10, SLC38A12, SLC39A6, SLC41A2, SLC45A1, SLC46A1, SLC4A8, SLC66A2, SLC66A3, SLC68A1, SLC6A9, SLC7A1, SLC7A14, SLC8A1, SLC9A3-OT1, SLC9A8, SLC9A9, SLC9D1,
SLCO2A1, SLCO4A1, SLIT2, SLIT3, SLX4, SMAD6, SMAP2, SMCHD1, SMCO4, SMG6, SMG9, SMIM11, SMIM14, SMIM19, SMIM20, SMIM7, SMYD3, SMYD5, SNAI2, SNED1, SNHG31, SNHG33, SNRNP48, SNTB2, SOCS1,
SOCS2, SOCS5, SP2, SPA17, SPAG16, SPATA33, SPATA6, SPATS2L, SPC24, SPC25, SPDL1, SPECC1L, SPECC1L-ADORA2A, SPEN-AS1, SPG11, SPHKAP, SPICE1, SPIDR, SPOCK1, SPRY4-AS1, SPTLC2, SRBD1, SRD5A1, SRPX2, SRR,
SSU72, ST6GALNAC2, ST6GALNAC3, ST7-AS1, ST7L, STAG1, STARD5, STIM1, STIMATE, STIMATE-MUSTN1, STK32C, STK33, STK40, STMN1, STOML1, STRADA, STRBP, STRIP1, STX16, STX16-NPEPL1, STX2, STX8, STXBP6, SUCLG2, SUGP2,
SUN2, SURF4, SUV39H1, SUV39H2, SVEP1, SWI5, SYNE2, SYNE3, SYNJ2, SYS1, SYS1-DBNDD2, SYT11, SYTL4, TACC2, TACC3, TAF1B, TAF1C, TAF4, TAFA5, TANC2, TAPT1-AS1, TASOR, TASOR2, TBC1D10B, TBC1D14,
TBC1D22A, TBC1D31, TBC1D4, TBC1D5, TBC1D8, TBC1D8B, TBCA, TBCD, TBX1, TBX2-AS1, TCEA2, TCF19, TCF25, TCF3, TCF7, TCHP, TCTA, TCTN2, TDP1, TDRP, TEAD1, TEDC1, TEDC2, TEDC2-AS1, TELO2,
TENM2, TENM3, TENT4A, TENT5C, TESMIN, TET1, TEX2, TEX264, TEX9, TFDP1, TFRC, TGFBR1, TGFBR3, TGOLN2, THADA, THAP10, THAP9-AS1, THBS1, THBS2, THOC6, THOP1, THSD4, TIAM2, TICRR, TIGD6,
TIMELESS, TIMP3, TIPE1, TIPIN, TK1, TLN2, TMED10, TMED8, TMEM106C, TMEM107, TMEM116, TMEM117, TMEM120A, TMEM126A, TMEM131L, TMEM141, TMEM158, TMEM165, TMEM175, TMEM185B, TMEM192, TMEM200B, TMEM201, TMEM209, TMEM218,
TMEM237, TMEM38B, TMEM44, TMEM62, TMEM71, TMEM8B, TMPO, TMPO-AS1, TMSB15A, TMTC3, TNC, TNFAIP6, TNFRSF11B, TNFRSF19, TNFRSF1B, TNFRSF21, TOM1L2, TOP1, TOP2A, TOP6BL, TOPBP1, TOX2, TP53I11, TPCN2, TPRKB,
TPTEP1, TPX2, TRAF3, TRAF3IP2-AS1, TRAP1, TRAPPC3, TRAPPC9, TRERF1, TRHDE, TRIB2, TRIM3, TRIM36, TRIM44, TRIM45, TRIM52-AS1, TRIM7, TRIO, TRIP13, TRMT10B, TRMT44, TRNP1, TROAP, TRPV4, TSC2, TSEN54,
TSHZ1, TSPAN3, TSPAN31, TSPAN9, TSPYL5, TSTD2, TTC1, TTC17, TTC3, TTC39C, TTC7B, TTF2, TTI1, TTLL1, TTLL5, TTPAL, TUB, TUBA1B, TUBG1, TULP4, TUSC3, TVP23C, TVP23C-CDRT4, TWIST2, TXNRD3,
TYMP, TYMS, TYMSOS, TYW3, UACA, UBASH3B, UBE2C, UBE2D4, UBE2E3, UBE2G2, UBE2S, UBE2T, UBL7-DT, UBR7, UCKL1, UGGT2, UHRF2, ULK2, ULK4, UNC119B, UNG, UNK, UNKL, UQCC2, URB1-DT,
USP1, USP10, USP13, USP21, USP25, USP40, USP45, UTRN, UXS1, VANGL1, VASH1, VAV2, VCF2, VDR, VEGFA, VGLL3, VMP1, VOPP1, VPS13A, VPS13B, VPS13D, VPS35L, VPS8, VRK1, VSTM4,
VTI1A, VWA1, WBP1, WDFY2, WDHD1, WDPCP, WDR13, WDR35, WDR5, WDR5B, WDR62, WDR76, WDR90, WNT2, WNT2B, WNT5B, WTIP, WWC3, WWOX, WWP2, XKR6, XNDC1N, XPR1, XRCC2, XRCC3,
XTBD1, XYLT1, YEATS4, YIPF1, YTHDF3-DT, YWHAE, ZBED8, ZBTB12, ZC3H18, ZC3H3, ZC3H6, ZCCHC4, ZDHHC12, ZDHHC12-DT, ZDHHC14, ZEB1, ZFAND3, ZFHX3-AS1, ZFPM1, ZFYVE28, ZMYM1, ZNF142, ZNF184, ZNF211, ZNF236,
ZNF236-DT, ZNF239, ZNF25, ZNF285, ZNF287, ZNF333, ZNF358, ZNF367, ZNF385D, ZNF395, ZNF428, ZNF492, ZNF501, ZNF507, ZNF519, ZNF551, ZNF575, ZNF615, ZNF618, ZNF697, ZNF700, ZNF71, ZNF74, ZNF76, ZNF784,
ZNRF3, ZRANB3, ZSCAN5A, ZSWIM9, ZWILCH, ZWINT, ZYG11A
